Organism: Homo sapiens
Source: Enrichr library LINCS L1000 Chem Pert
Set type: genes differentially expressed after treatment with a drug or compound
Resource: https://clue.io/

Up-regulated or higher (84):
CEP97 KBTBD11 KTN1 RREB1 TNFRSF9 RELB LAMA2 YME1L1 KRT4 REEP4 ITSN1 NQO2 DECR2 ALDH1B1 ADAR PSORS1C2 CDH3 TIMM9 ATP1B1 WNT7A ARHGAP28 RPA1 NPHP4 SHTN1 PHKA1
BAHCC1 DKFZP434A062 LPGAT1 HUS1 PKLR ATOSB CCL5 SOS2 MAP2K2 KLF9 CXCR4 CDV3 NR0B2 PRPF18 IGHMBP2 COPS7B BMAL1 MYCBP2 JAG2 ACAD8 TOR1AIP1 SPINK2 C6orf62 NPRL3 ITGA4
NR0B1 HSPG2 MEIS3P1 NCR3 MTMR7 EHMT1 PPP1R14B WSB2 MELK NBR1 SOX11 CHRNA2 IGHM FSD1 GMFB TM4SF1 NPEPL1 PMS2P5 NTRK2 FBXL12 ADCY2 KNOP1 BOP1 SPDL1 IL27RA
TOX4 COPS8 PPP1R7 KIF17 NFKBIB GAPDH IMPDH1 NCAPD2 CCNH

Down-regulated or lower (85):
CD7, ZNF232, FAM135A, SOX4, IDH2, CIB2, BTBD7, NRCAM, ARHGAP35, PRKAR1A, CASP1, IREB2, ZNF821, ATAD2, AFF1, GOLPH3, GNAT1, CCDC40, ASPH, ARHGEF6, HNRNPDL, CNTNAP1, ZNF83, B3GNT1, L1CAM,
ADCY2, CEACAM5, BAHD1, ARHGAP1, ATXN1, ARID1A, EIF1B, PAX8, ATP2C1, SGCB, BBS7, HHEX, ACSBG1, EIF2B3, CCNL2, CCR2, CAPRIN1, BCLAF1, ADCY3, SGF29, ITGAE, AP1S1, AGTR2, EPB41L1, HSD17B12,
ATP6V0A2, BCL11A, AP1S2, IGSF3, ATP9B, CD24, CYP2A7, ZNF862, NVL, DDX23, HDLBP, AGPAT4, NALF2, GOLGB1, EMC7, TMCC1, ATF7IP, GNA15, CD55, LYRM1, ALPG, CCDC33, AGK, DHRS2, ATP6V0E1,
L1TD1, PSMC6, ADAMTS7, ERG28, CIAO1, AKR1C1, SPR, ARHGAP25, CFHR4, CPSF6

Gene list: CPC004 HCC515 6H-protein tyrosine phosphatase inhibitor iv-10.0
